CPC013 MCF7 6H-s1040-10.0
Homo sapiens, Enrichr library LINCS L1000 Chem Pert

Set type: genes differentially expressed after treatment with a drug or compound
Resource: https://clue.io/

Up-regulated or higher (105):
- ABCC3 (ATP binding cassette subfamily C member 3)
- ACADL (acyl-CoA dehydrogenase long chain)
- ACLY (ATP citrate lyase)
- ACOT9 (acyl-CoA thioesterase 9)
- ADCK2 (aarF domain containing kinase 2)
- ADCYAP1 (adenylate cyclase activating polypeptide 1)
- ADH5 (alcohol dehydrogenase 5 (class III), chi polypeptide)
- AP3S2 (adaptor related protein complex 3 subunit sigma 2)
- APAF1 (apoptotic peptidase activating factor 1)
- ARFIP2 (ARF interacting protein 2)
- ARFRP1 (ARF related protein 1)
- ATXN2L (ataxin 2 like)
- AVP (arginine vasopressin)
- BBX (BBX high mobility group box domain containing)
- BEST2 (bestrophin 2)
- BICC1 (BicC family RNA binding protein 1)
- BNIP3 (BCL2 interacting protein 3)
- C10orf95 (chromosome 10 open reading frame 95)
- C1orf116 (chromosome 1 open reading frame 116)
- C1orf35 (chromosome 1 open reading frame 35)
- C2CD2L (C2CD2 like)
- CA4 (carbonic anhydrase 4)
- CALCRL (calcitonin receptor like receptor)
- CCDC144A (coiled-coil domain containing 144A)
- CCDC86 (coiled-coil domain containing 86)
- CCL19 (C-C motif chemokine ligand 19)
- CCNA2 (cyclin A2)
- CCND2 (cyclin D2)
- CCR1 (C-C motif chemokine receptor 1)
- CD68 (CD68 molecule)
- CD8B (CD8 subunit beta)
- CEP85 (centrosomal protein 85)
- CFH (complement factor H)
- CPNE6 (copine 6)
- CRH (corticotropin releasing hormone)
- CTBP2 (C-terminal binding protein 2)
- CTSS (cathepsin S)
- DCUN1D4 (defective in cullin neddylation 1 domain containing 4)
- DDX52 (DExD-box helicase 52)
- DHRS12 (dehydrogenase/reductase 12)
- DNAH3 (dynein axonemal heavy chain 3)
- DPM2 (dolichyl-phosphate mannosyltransferase subunit 2, regulatory)
- DR1 (down-regulator of transcription 1)
- DST (dystonin)
- DUSP22 (dual specificity phosphatase 22)
- DYNC1LI2 (dynein cytoplasmic 1 light intermediate chain 2)
- EEF1D (eukaryotic translation elongation factor 1 delta)
- EI24 (EI24 autophagy associated transmembrane protein)
- EPHA3 (EPH receptor A3)
- FBXL12 (F-box and leucine rich repeat protein 12)
- FBXO24 (F-box protein 24)
- FRS2 (fibroblast growth factor receptor substrate 2)
- GALR2 (galanin receptor 2)
- GBE1 (1,4-alpha-glucan branching enzyme 1)
- GHR (growth hormone receptor)
- GNAI3 (G protein subunit alpha i3)
- GOLGA1 (golgin A1)
- GRK6 (G protein-coupled receptor kinase 6)
- GRN (granulin precursor)
- GTF2H3 (general transcription factor IIH subunit 3)
- H2BC4 (H2B clustered histone 4)
- HECA (HECA ribonucleoprotein granule regulator)
- HIC2 (HIC ZBTB transcriptional repressor 2)
- HMOX2 (heme oxygenase 2)
- HSP90AA1 (heat shock protein 90 alpha family class A member 1)
- ITGB4 (integrin subunit beta 4)
- KAT2B (lysine acetyltransferase 2B)
- KIF15 (kinesin family member 15)
- KIR3DL1 (killer cell immunoglobulin like receptor, three Ig domains and long cytoplasmic tail 1)
- MAP2K5 (mitogen-activated protein kinase kinase 5)
- NEU2 (neuraminidase 2)
- NFIB (nuclear factor I B)
- NPAS2 (neuronal PAS domain protein 2)
- NPHP4 (nephrocystin 4)
- NR0B1 (nuclear receptor subfamily 0 group B member 1)
- NR0B2 (nuclear receptor subfamily 0 group B member 2)
- NR3C1 (nuclear receptor subfamily 3 group C member 1)
- NRXN2 (neurexin 2)
- NSG2 (neuronal vesicle trafficking associated 2)
- ODR4 (odr-4 GPCR localization factor homolog)
- PACSIN3 (protein kinase C and casein kinase substrate in neurons 3)
- PAGR1 (PAXIP1 associated glutamate rich protein 1)
- PATJ (PATJ crumbs cell polarity complex component)
- PGM1 (phosphoglucomutase 1)
- PLS1 (plastin 1)
- POU3F2 (POU class 3 homeobox 2)
- PPP6R1 (protein phosphatase 6 regulatory subunit 1)
- PRR5 (proline rich 5)
- PRY (PTPN13 like Y-linked)
- PTPRC (protein tyrosine phosphatase receptor type C)
- RAD50 (RAD50 double strand break repair protein)
- RASA1 (RAS p21 protein activator 1)
- SDHAF3 (succinate dehydrogenase complex assembly factor 3)
- SPIDR (scaffold protein involved in DNA repair)
- TAF1A (TATA-box binding protein associated factor, RNA polymerase I subunit A)
- TBC1D1 (TBC1 domain family member 1)
- TCP11L1 (t-complex 11 like 1)
- TEDC2 (tubulin epsilon and delta complex 2)
- UGT8 (UDP glycosyltransferase 8)
- VAPB (VAMP associated protein B and C)
- WWC2 (WW and C2 domain containing 2)
- ZNF862 (zinc finger protein 862)
- ZNF91 (zinc finger protein 91)
- ZXDB (zinc finger X-linked duplicated B)
- ZXDC (ZXD family zinc finger C)

Down-regulated or lower (96):
NPAS2, DSCC1, GNPAT, HLTF, SUB1, OXA1L, DBP, NUSAP1, ARHGAP33, NUP214, CAPZA2, ARHGAP32, CCHCR1, ITGB3BP, DMAC2L, AP1M2, HADHA, DHX34, HRH3, TSPAN3, DNAH17, ATG9A, ASB4, HUS1, LYRM1,
RFX5, CD4, TRIB1, AGPAT5, GOSR2, MNAT1, CD81, EIF5A, GAPDH, CD3G, ARID4B, ASGR1, FAM13A, SATB1, CASP6, CDH3, ATP5MG, MYO1F, TRAPPC6A, ADAMTSL3, HBB, CREB3L1, BAHD1, ASMT, USP14,
RGS10, ANKRD12, FN1, ALDOC, ABHD4, ELK4, CD84, IL21R, SKIC2, CASP1, PCM1, TAF6, KBTBD2, TMCO1, AGER, CASP10, DNAI2, FGFR2, B3GALT1, CROCC, GPR161, TUBB6, APAF1, CCNT2, AQP9,
LINC01565, JMJD6, HEBP1, HLF, MOG, DUSP4, WDR83OS, CNN3, PDE4DIP, CISD1, ABO, NUP93, CYP2A7P1, ALX4, HEMK1, CLEC7A, NOSIP, MYO10, ATP2C1, METRN, CASP3
